Set: CPC014 VCAP 24H-a2478-10.0
Species: Homo sapiens
Database: Enrichr library LINCS L1000 Chem Pert
Set type: genes differentially expressed after treatment with a drug or compound
Resource: https://clue.io/

Up-regulated or higher (53):
ACAA2, ACTB, ADCK2, ADCYAP1, AKT1, AKT3, ANGEL2, APBB2, APIP, ASIC2, ATP5MJ, B4GALT7, BABAM2, BBX, C5, CCDC144A, CCR1, CD8B, CEBPD, CEP97, CFH, CIB2, CLEC4A, CLIC4, CREB1,
DACT1, DIO3, DPM2, ENDOD1, ERAP1, ERLIN1, ESYT1, ETAA1, EVA1B, GAR1, GPER1, IL15, IQGAP1, KNG1, LINC03124, MEST, OLFML2B, PKP3, PLS1, POLD4, PPIG, RBPMS, SASH3, TGM2, TNPO2,
ULK2, ZNF329, ZNF451

Down-regulated or lower (29):
RAI14, ASGR1, CDK2, NPC1, CNOT4, CRK, PAFAH1B3, AMD1, GATA3, HMGCR, OPLAH, H2AC4, DHODH, LINC00652, FLJ11292, ADAMTS8, DPP6, PTPRK, TGFBR2, PRKACA, CTTN, RPL39L, ICA1, SMNDC1, EED,
CHD9, GABPB1, FOLH1, EML3
